Organism: Rattus norvegicus
Source: Enrichr library DrugMatrix
Set type: genes differentially expressed in rat or human cells and tissues after a compound
Resource: https://ntp.niehs.nih.gov/drugmatrix/

Up-regulated or higher (289):
Sesn1 Rb1 Serpini2 Ostf1 Acta2 Mrpl18 Tspan3 Itgb2 Rnf166 Ctsz Rps20 Hopx Morc3 Gspt1 Mycbp2 Zmynd8 Eif5b-ps1 Oxa1l Sash3 Inpp5b Eef1g Hmox1 Cblb Abi1 Clu
Dek Herpud1 Dstn Slc25a36 Ddx6 Strn4 Tcf7 Idh3g Srsf11 Hnrnpa1 Hprt1 Pnpla2 Npm1 Hck Klrb1a Snw1 Rps6 Plac8 Rac1 Rbm3 Arhgdib Cd48 Ipo7 Fth1 Fnbp4
Wdr1 Copa Rnf130 Rbm39 Rad23b Ssr2 Fcmr Rab11b Baat Hspe1 Nup153 Snrpel1 Adgre5 Snn Zc3h15-ps3 Canx Map3k12 Rab5if Ptpn18 Rapgef5 Cavin1 Cxcl12 LOC641523 Ctla2a Peli1
Aldh3a2 Il2rg Snx2 Lcp1 Cox5a Fmnl1 Smim14 Selenow Nedd4 Hrg RT1-Da Psma1 Glod5 Ccl5 Rheb Plrg1 LOC498277 Vcam1 Rpl39 Evi2a Arpc1b Calm2 Ctsc Slc25a3 Lamp2
Inhbe Ghdc Sypl1 Cd63 Lyz2 Pdia3 Dnaja2 Pnrc2 Tln2 Pecr Rps5 Acp5 Csrp1 Gsta2 Cdh1 Shmt2 Cd44 Pgk1 Map2k1 Ankrd13c Ccl6 Atp5mc2 Prdx1 Vps51 Hnrnpk
Rps7-ps20 Trir Dennd5a Ybx1 Pabir1 Srgn Irf2bpl Inpp5f Cxcl10 Degs1 Asic3 Prex1 Abcc1 Sh3bgrl3 Cdc50a Notch2 Mpc1 Rhoa Srsf5 LOC100910973 Sltm Rrbp1 Ltbp4 Atp5f1c Resf1
Rasa3 Ccz1 Nop53 Myh9 Ifngr1 Bcap31 Rpl10 Arf4 Rps11 Ets1 Vdac3 Pnp Tagln2 Lck Tram1 Mrps5 Snrpb Npy Anxa1 Mfge8 Cnp Rps19 Mob1a Kcna2 Slc40a1
Cdc42 Fbxw11 Atp5mc1 Rpl10a Hsbp1 Rrp7a Tsc22d1 Psma4 Vamp4 Rere Glcci1 Atp5pb Cstb Mgp Ranbp9 Ctss C1qc Igfbp3 Zcchc7 Selenof Cycs Txn1 Ptpn11 Col4a1 Rnasek
Ccnt2 Pgap6 Sec11a Ece1 Ccdc47 C17h6orf62-ps1 Hnrnpf Ptcd3 Lrrfip1 Rpl12 Rpsa Cd53 Sdhd Pilrb2l2 Hmga2 Bcas2 Tgoln2 Cltc Rpl29 Zfp36l2 Tpm4 Hipk1 LOC685548 Rgs19 Snx5
Cd74 Hp1bp3 Katnbl1 Nudt21 Ninj1 Rack1 Pcbp1 Dock8 Pon2 Cd8a Psme2 P4hb Coro7 Vmp1 Mapre1 Cxcl11 Bst1 Cert1 Tagln Ly86 Anxa5 Clta Uhrf2 Shisa5 Fbxl5
Atp5f1d Atp1b3 Rab3ip Mau2 Cul3 Cept1 Akt1 Gabarap LOC120101643 Popdc2 Tmed2 Trim5 Ttyh3 Ppp2r1b Gdi2 Crlf3 Chchd3 Zfp36l1 Gbp2 Irf1 Ndfip1 Selenop RT1-DMb Cp Ptprc
Ppp1cc Inpp5d Cd36 Mrfap1 Cd37 Ewsr1 Wipf1 Rab29 Ldhal1 Prpf38b Zfp36 Abhd8 S100a9 Serpinb9

Down-regulated or lower (311):
Rrm1, Racgap1, Carhsp1, Tcp1, Ptprj, Sfpq, Xpo7, Ibsp, Rnpep, Clk4, Rnf10, Kcnn4, B3GNT1, Tmem256, Prc1, Lgals3bp, Macroh2a1, Ctbp1, Prps1, Txnip, Mta2, Clps, Erp29, Gata1, Bach1,
Jak3, RGD1564906, Tmcc2, Rpl23, Haus4, Eif4a1, Alas2, Tmem222, Timm13, Mpst, Dnpep, Abtb1, Rpl32, Arid2, Rarres2, Mob2, Anp32e, Hk1, Septin1, Sod1, Ldha, Minpp1, Emc10, Mbd3, Pitpnb,
Psmd4, Gpat4, Atp6v1c1, Ctdsp1, Mkrn1, Zfand6, Nme2, Kifc1, Mybl2, Psmd3, Casp2, Pbx3, Gpx3, Fn3k, Ptp4a3, Hmgb2, Cd3d, Dus1l, Calm3, Fbxo7, Zmat2, Dnajc15, Gstt3, Use1, Hbs1l,
Rassf5, Psmc4, Incenp, Dhrs1, Lat, Rexo2, Ncaph2, Eif2s1, Lamp1, Srd5a3, Cdca8, Thap3, Psmb7, Myh11, Arrb2, Rsad2, Arap1, Fbxw5, Ndufs7, Zc3h10, Psmc2, Fam98a, Lsp1, Lyl1, Tpt1,
Kmt5a, Flna, Sars1, Ubl4a, Tle5, Ap2m1, Sf3b2, Psmd2, Stx5, Ints13, Cdkn2c, Actl6a, Eif5, Copz1, Bpgm, Guk1, Dusp2, Cln6, Gp2, Eif4g2, Tmpo, Prdx2, Clns1a, Atp5mc3, Mrpl28,
Tubb5, Pik3cd, Anapc15, Ubqln4, Ppie, Zeb1, Cpa1, Rps8, Isca1, Rpl21, Sycn, Sert1, Ndufb8, Mknk1, Ypel3, Pmvk, Pola2, Lzts2, Tmem50a, Vim, Nlgn2, Tyrobp, ELA2, Abcb6, Phf21a,
Atp6v0b, Rps17, Pom121, Ip6k1, Psmd13, Wdr83os, Mmp14, Gda, Oasl, Eln, Rps10, Cc2d1b, Bnip3l, Rbm8a, Uqcc2, Tmem223, Anapc5, Ptpn6, Cggbp1, Maml3, Ifrd2, Dut, Mrps33, Itpa, Lig1,
Tob2, Cxxc5, Slpi, Sae1, Psme4, Fip1l1, Rabl6, Dync1li2, Kmt2b, Tmem134, Eif3g, Uqcrh, Rnf19a, Gga3, Rnps1, Ucp2, Mrpl17, Ypel4, Prf1, RGD1561181, Mpp1, Prph, Git2, Nsun2, Rbm17,
Ttn, Pcolce, Polr2i, Csde1, C1qa, Sumo3, Urod, Spc24, Gstp1, Fcna, Tubb4b, Smad5, Odc1, Rps15, Puf60, Cyb561a3, Cad, Sub1, Smox, Utp3, Cenpt, RGD1563521, Psme1, Mvd, Prg2,
Zfp219, Nup93, Fancd2, Cops4, Trim28, Mogs, Supt16h, Khk, Akr1a1, Furin, Ptpa, Cnppd1, Nudt16l1, Cdk1, Atp13a1, Stt3b, Tmem176a, Naxe, Cuta, Hdac1, Phb2, Ccdc22, Ehd2, H1f0, Amfr,
Dennd4b, Stmn1, Rps3a, Pitpnm1, ARD1, Cox14, Arhgap45, Alad, Pfdn1, Orm1, Luc7l2, Cbx6, Ube2z, Tmem14c, Tarbp2, Lypla2, Ndufb11, Dhrs11, Mrpl16, Sdhb, Pygo2, Dis3l, Arhgap21, Dctpp1, Med25,
Tor1aip1, Glul, Ckap5, Dusp11, Fcgrt, Rela, Psmb3, Atosb, Pts, Abcb10, Rhog, Arl4a, Tnpo3, Bacc1, Ndufaf8, Banf1, Cops6, Zdhhc16, Baz1b, Atg101, Msl2, Kel, Pla2g1b, Adam15, Nup210,
LOC682217, Psmb10, Rcor1, Limd2, Adora3, Nedd8, Triobp, Isyna1, Capg, Mdc1, Cela1

Set: Tazobactam-1500 mg/kg in CMC-Rat-Spleen-5d
